Gene set: TRAPPC2
Species: Homo sapiens
Database: Harmonizome dataset CM4AI KOLF21J CRISPRi Gene Perturbation Atlas
Description: trafficking protein particle complex 2. The protein encoded by this gene is thought to be part of a large multi-subunit complex involved in the targeting and fusion of endoplasmic reticulum-to-Golgi transport vesicles with their acceptor compartment. In addition, the encoded protein can bind c-myc promoter-binding protein 1 and block its transcriptional repression capability. Mutations in this gene are a cause of spondyloepiphyseal dysplasia tarda (SEDT). A processed pseudogene of this gene is located on chromosome 19, and other pseudogenes are found on chromosomes 8 and Y. Alternatively spliced transcript variants have been found for this gene. [provided by RefSeq, Mar 2010] (NCBI Entrez Gene Database, 6399)
Set type: gene perturbation
Association: gene-gene perturbation associations by differential expression of gene A following perturbation of gene B
Measurement: gene expression by RNA-seq

Increased expression (213):
RIMBP2, SLC23A3, OR51D1, UNC45B, TRPV5, PTGER2, RPL3L, UBA7, SMIM5, GIMAP5, TAL2, C19orf67, SGPP2, EPB42, TMEM191B, GJB4, FFAR4, UCP1, LYVE1, TAS2R1, OR7A17, WWTR1, OCSTAMP, MRGPRX1, NEUROD1,
ASCL1, OR52I2, OR51I2, CLNK, PPP1R3A, HEPN1, DHRS9, CD180, IL23R, LACTBL1, LRRC61, SLC37A2, ATOH7, CYP26A1, EVPL, PMCH, PCDHGA12, BIN2, CIMIP2C, TMPRSS3, IQCF1, MYEOV, F5, ABCA8, ARL14EPL,
CAPN8, GLIPR1L2, ANO3, PKD2L1, SIM1, CIMAP1B, CFAP299, DNAAF6, H2BC17, RTL9, STING1, PHF24, UNC93A, MS4A13, SH3TC2, DNASE2B, CD5, SOX1, OR52H1, IGFL4, PRICKLE4, CYP2E1, NANOS2, MAGEA4, CD6,
MEP1A, RAET1E, GOLGA7B, IL31RA, NXPE1, ARL5C, PCDHA5, RS1, DDX43, TBX21, MGAM2, CPSF4L, DHH, CYP26B1, HOPX, THBD, PLA1A, C20orf144, ASTL, LENEP, PTPN20, DRD2, CGB2, ANKRD65, IL21R,
KAZALD1, WFDC6, GOLGA6C, CALHM3, FRAT1, SLC6A12, PSKH2, LY96, CFAP61, NYX, EFCC1, CAPSL, ERVV-2, POU4F1, LAMB4, OPALIN, C10orf105, CXorf58, CCNI2, PSG8, CRYBA1, TF, C7orf33, DMRT1, TSPYL6,
DLX2, PRSS33, IBSP, BCL2L15, BTG4, FZD1, PCDHGB4, CHRM1, VTCN1, MST1, NGB, USP17L1, BMX, WDFY4, IL12A, KRT12, PAG1, SCN3A, PLA2G4D, HSF4, PAGE2B, EPO, PCDHGB2, TICAM1, TNR,
HCRT, BTNL9, EDN3, CYP8B1, CD8A, OR9A4, NIM1K, GNA15, A3GALT2, FNDC1, LRRC74A, OR56B1, CTF1, CYP2A13, MMP28, NTF4, LINC02798, ERCC6L, NTS, REDIC1, WDR35, GRID2, SLC25A16, ZNF507, IQSEC3,
GPATCH4, TIMM23, PPP3CB, SUMO3, SNRPB, LZTS2, PIWIL2, DMAC1, HRH4, SLC38A9, C2orf92, NEK5, KIF3C, BCL2L10, H3-7, BRICD5, PRC1, HES4, UGT1A8, OR2L2, LRRC56, DDHD1, DFFB, CALCB, ATP23,
USP45, ANKRD34A, ADGRB1, OTUD3, HCN1, ZNF223, COA8, MIDEAS, KANSL1, CCDC59, TRMT5, UGGT2, PIGB

Decreased expression (111):
WFDC13, PRSS51, ARSI, HS3ST6, NEU4, ATG9B, GJA5, PIH1D2, TPBGL, RUFY4, ZNF324B, HLA-DPA1, TMEM200C, CACNG3, SMG7, ST18, ROM1, PIK3C2G, STK31, ARR3, FAM3D, SAMD15, STARD6, TEX11, EPHA10,
CLDN14, TM4SF19, ACP7, ASIC1, EGR3, C7orf57, A2ML1, TMEM235, CIMAP2, TMEM229A, ARG1, IGSF22, ZNF789, SHF, TMEM256, HPS6, TYMP, SIRT2, MDGA1, SRP68, PCF11, PMEL, KLHL26, PRICKLE3, CDK19,
MORN4, NCMAP, ZNF343, TAS2R30, PPP2R1A, ZNF284, HLA-DRA, RNF40, RPS15A, RBM34, CSTF2T, DSG2, ITGB5, EPSTI1, LEO1, SULT1A2, LTBP2, TIMM17A, C11orf96, GDF5, GPAT3, KCNK15, ZNF529, OSTC, TNFRSF11A,
SHISA4, FGF14, SINHCAF, GTF3A, ZNF438, POLR2A, ZNF677, MUS81, ATP6V1E1, BCAT2, ARRDC2, RDH10, IL4I1, SMPDL3A, CNGB3, LRRC7, ZNF440, CFAP77, MTX3, MYL12A, ATN1, PCLO, SRRM3, XRRA1, SMARCC1,
IMPA2, PRRC2C, PCNA, ZDHHC13, TMBIM1, HRC, DNAJC19, RFX1, RAPGEF6, MKRN2OS, CNN3
